RHOB
Homo sapiens, Harmonizome dataset CM4AI KOLF21J CRISPRi Gene Perturbation Atlas

ras homolog family member B.  (NCBI Entrez Gene Database, 388)

Set type: gene perturbation
Association: gene-gene perturbation associations by differential expression of gene A following perturbation of gene B
Measurement: gene expression by RNA-seq

Increased expression (241):
CLEC6A, UNC13C, CYLC1, OR7C1, FRMPD2, GATA1, NANOS3, CLEC4G, NCMAP, IL16, SPATA9, ZAR1L, P2RX1, AGBL4, SPNS2, MLC1, SPINK9, KIF12, GOLGA6C, SEZ6L, UBASH3A, EMCN, STRC, IL23R, PMP2,
HRH1, IZUMO4, TIGD3, GNLY, DNASE1L2, KLRK1, GPR52, TRIM15, CD1C, ENTHD1, TXNDC2, SERPINA10, IGFL2, OR8A1, RASSF10, NUDT18, NPIPA8, HBZ, TSHZ1, ASGR2, SP5, MAS1, ITIH2, RLN3, OR10A6,
MS4A14, ADTRP, NRROS, DSG3, NPSR1, ADAD1, CA9, BSX, OR1L6, KRTAP5-7, LINC02268, PNLIPRP1, MGAT4D, SPRR2G, FIMP1, LOC124909439, ASB5, TSPAN1, LY6H, PARVG, CD300LF, CLDN16, C8orf90, C20orf204, SERTM2,
SEPTIN12, TEX13C, TAFA3, FYB1, AVPR1A, ST6GALNAC2, CIMIP1, HNF1A, UROC1, ITK, LGALS7B, NKX2-6, PCDHA7, SIX3, TNFRSF13B, UCN, SCGN, SLAMF1, LYLDT1, PNPLA1, OR10AG1, LRRC3C, SAA4, UTS2, NR0B2,
EXOC3L1, GJD4, NPFF, MS4A4E, CD5L, CHRFAM7A, GNG8, ANKS4B, NTSR2, MC5R, STMND1, CCDC154, CMPK2, PTPN22, C8G, USP17L2, USP17L7, TMEM86B, IL10RA, PLA2G4E, ZNHIT6, NPHS2, WFDC1, NPBWR1, ALDH3B1,
GABRR3, FATE1, IL40, DYDC1, EDN3, DNTT, DHH, PCDH12, FBXO39, GRIN3B, FGR, ARSH, STOML3, BSND, NEUROD2, SLN, GPR149, PSD2, MMP10, CD3E, ZC2HC1B, SLC17A1, OR52N2, SMCO3, HLA-DQB2,
CFB, NKX6-1, AZU1, MORN5, NT5DC4, AMDHD1, GREM1, FCRL2, PF4V1, IP6K3, NT5C1A, LYZ, TEKTIP1, CLEC4A, PROB1, PTH2R, HBQ1, GOLGA3, DRAM2, MCF2L, KIF3A, TMEM120B, TMF1, TMBIM4, TLR3,
TTC29, SLC31A2, TNFRSF19, GFRA3, DCAF12L2, TAS2R31, MIS12, GOLT1B, PIP5K1A, CALCRL, RNASEK, MIX23, CAPN2, MADD, CHST10, MARCHF4, VAMP3, ZBTB25, KCNQ4, SCFD2, RPS5, PPP1R7, GABRA6, SLC25A45, TTPAL,
CSTL1, SPX, NOTCH3, SIPA1L1, MPRIP, ANXA11, ITGB1BP2, DOK4, POLD1, GLYR1, PCDHB13, PNLIPRP2, FBLN7, ZNF787, GGA1, ELFN2, TEAD3, GREB1, TMEM223, FAM151B, VPS35L, SPATA7, CAPS2, UNC13A, BOD1L1,
USP45, ZNF165, FGFR3, NIBAN1, LYRM7, BRD3, ZNF587, CYB561D1, CTDSP2, UNG, ACKR3, CHRNA9, CCNL1, STAG1, SLC4A4, DYDC2

Decreased expression (90):
- B3GNT9 (UDP-GlcNAc:betaGal beta-1,3-N-acetylglucosaminyltransferase 9)
- BBS5 (Bardet-Biedl syndrome 5)
- FAM110D (family with sequence similarity 110 member D)
- STBD1 (starch binding domain 1)
- SMIM24 (small integral membrane protein 24)
- MINAR2 (membrane integral NOTCH2 associated receptor 2)
- CAPN3 (calpain 3)
- NXPH3 (neurexophilin 3)
- RELN (reelin)
- ADIRF (adipogenesis regulatory factor)
- MEI1 (meiotic double-stranded break formation protein 1)
- PRG4 (proteoglycan 4)
- HNF1B (HNF1 homeobox B)
- DOK7 (docking protein 7)
- FGF16 (fibroblast growth factor 16)
- BCAS1 (brain enriched myelin associated protein 1)
- ABHD15 (abhydrolase domain containing 15)
- ARHGEF33 (Rho guanine nucleotide exchange factor 33)
- CAMK1G (calcium/calmodulin dependent protein kinase IG)
- THPO (thrombopoietin)
- SIRT2 (sirtuin 2)
- OR2A7 (olfactory receptor family 2 subfamily A member 7)
- USH1G (USH1 protein network component sans)
- NOX1 (NADPH oxidase 1)
- CIMAP2 (ciliary microtubule associated protein 2)
- SLC17A8 (solute carrier family 17 member 8)
- ITGB4 (integrin subunit beta 4)
- GIPC3 (GIPC PDZ domain containing family member 3)
- UBE2L5 (ubiquitin conjugating enzyme E2 L5)
- LIME1 (Lck interacting transmembrane adaptor 1)
- GALNTL5 (polypeptide N-acetylgalactosaminyltransferase like 5)
- INCA1 (inhibitor of CDK, cyclin A1 interacting protein 1)
- LRRK2 (leucine rich repeat kinase 2)
- PTH1R (parathyroid hormone 1 receptor)
- F2RL3 (F2R like thrombin or trypsin receptor 3)
- USP2 (ubiquitin specific peptidase 2)
- HBG2 (hemoglobin subunit gamma 2)
- PKHD1L1 (PKHD1 like 1)
- UBQLNL (ubiquilin like)
- EFCAB3 (EF-hand calcium binding domain 3)
- OTUD1 (OTU deubiquitinase 1)
- SLC10A7 (solute carrier family 10 member 7)
- PROX1 (prospero homeobox 1)
- ADPRH (ADP-ribosylarginine hydrolase)
- PANX2 (pannexin 2)
- RAI2 (retinoic acid induced 2)
- CIRBP (cold inducible RNA binding protein)
- DNAI7 (dynein axonemal intermediate chain 7)
- NOXRED1 (NADP dependent oxidoreductase domain containing 1)
- ARHGAP22 (Rho GTPase activating protein 22)
- TMEM138 (transmembrane protein 138)
- SOCS7 (suppressor of cytokine signaling 7)
- FRMPD4 (FERM and PDZ domain containing 4)
- YPEL3 (yippee like 3)
- SYCE3 (synaptonemal complex central element protein 3)
- HEPHL1 (hephaestin like 1)
- PCDHGB7 (protocadherin gamma subfamily B, 7)
- OXSM (3-oxoacyl-ACP synthase, mitochondrial)
- ZHX1 (zinc fingers and homeoboxes 1)
- DYNC2H1 (dynein cytoplasmic 2 heavy chain 1)
- CCNG1 (cyclin G1)
- EIF1B (eukaryotic translation initiation factor 1B)
- NR1D2 (nuclear receptor subfamily 1 group D member 2)
- PTGES3 (prostaglandin E synthase 3)
- LRRC27 (leucine rich repeat containing 27)
- TBCC (tubulin folding cofactor C)
- PLEKHG6 (pleckstrin homology and RhoGEF domain containing G6)
- PFKFB1 (6-phosphofructo-2-kinase/fructose-2,6-biphosphatase 1)
- DHRS1 (dehydrogenase/reductase 1)
- ZNF492 (zinc finger protein 492)
- PLK5 (polo like kinase 5 (inactive))
- C1orf87 (chromosome 1 open reading frame 87)
- OR2AG2 (olfactory receptor family 2 subfamily AG member 2)
- CISH (cytokine inducible SH2 containing protein)
- PSME1 (proteasome activator subunit 1)
- FAM186B (family with sequence similarity 186 member B)
- TNFAIP8 (TNF alpha induced protein 8)
- ECE1 (endothelin converting enzyme 1)
- TRIM33 (tripartite motif containing 33)
- STRN4 (striatin 4)
- ASPN (asporin)
- SP2 (Sp2 transcription factor)
- RBBP9 (RB binding protein 9, serine hydrolase)
- ATP13A1 (ATPase 13A1)
- ART5 (ADP-ribosyltransferase 5)
- MBTPS2 (membrane bound transcription factor peptidase, site 2)
- H1-4 (H1.4 linker histone, cluster member)
- ST7 (suppression of tumorigenicity 7)
- ARHGAP11A (Rho GTPase activating protein 11A)
- CA3 (carbonic anhydrase 3)
